Gene list: CPC006 PC3 6H-pifithrin- ?-10.0
Species: Homo sapiens
Database: Enrichr library LINCS L1000 Chem Pert
Set type: genes differentially expressed after treatment with a drug or compound
Resource: https://clue.io/

Up-regulated or higher (62):
- BNC2 (basonuclin zinc finger protein 2)
- CD81 (CD81 molecule)
- ALDOB (aldolase, fructose-bisphosphate B)
- P4HTM (prolyl 4-hydroxylase, transmembrane)
- SASH3 (SAM and SH3 domain containing 3)
- BSPRY (B-box and SPRY domain containing)
- CLN5 (CLN5 lysosomal BMP synthase)
- INVS (inversin)
- ASXL2 (ASXL transcriptional regulator 2)
- LOXL1 (lysyl oxidase like 1)
- BBS4 (Bardet-Biedl syndrome 4)
- DNASE1L1 (deoxyribonuclease 1 like 1)
- IGHM (immunoglobulin heavy constant mu)
- PRL (prolactin)
- SYNGR3 (synaptogyrin 3)
- MAPKBP1 (mitogen-activated protein kinase binding protein 1)
- IL16 (interleukin 16)
- KLHL21 (kelch like family member 21)
- CAPZA2 (capping actin protein of muscle Z-line subunit alpha 2)
- ADRA1A (adrenoceptor alpha 1A)
- EP300 (EP300 lysine acetyltransferase)
- PRY (PTPN13 like Y-linked)
- EPOR (erythropoietin receptor)
- MELK (maternal embryonic leucine zipper kinase)
- CCL17 (C-C motif chemokine ligand 17)
- DNAI2 (dynein axonemal intermediate chain 2)
- PHGDH (phosphoglycerate dehydrogenase)
- KHDRBS3 (KH RNA binding domain containing, signal transduction associated 3)
- HADHA (hydroxyacyl-CoA dehydrogenase trifunctional multienzyme complex subunit alpha)
- AK2 (adenylate kinase 2)
- PAGR1 (PAXIP1 associated glutamate rich protein 1)
- ARIH2 (ariadne RBR E3 ubiquitin protein ligase 2)
- GAS2 (growth arrest specific 2)
- KAT7 (lysine acetyltransferase 7)
- PTK2B (protein tyrosine kinase 2 beta)
- PMP22 (peripheral myelin protein 22)
- NREP (neuronal regeneration related protein)
- DICER1 (dicer 1, ribonuclease III)
- AZGP1P1 (AZGP1 pseudogene 1)
- TJAP1 (tight junction associated protein 1)
- CLN3 (CLN3 lysosomal/endosomal transmembrane protein, battenin)
- TBXA2R (thromboxane A2 receptor)
- ABCA1 (ATP binding cassette subfamily A member 1)
- MPP3 (MAGUK p55 scaffold protein 3)
- HEBP1 (heme binding protein 1)
- F13B (coagulation factor XIII B chain)
- HOMER2 (homer scaffold protein 2)
- CCKBR (cholecystokinin B receptor)
- HSP90B1 (heat shock protein 90 beta family member 1)
- PRDX6 (peroxiredoxin 6)
- B3GALT1 (beta-1,3-galactosyltransferase 1)
- VIPAS39 (VPS33B interacting protein, apical-basolateral polarity regulator, spe-39 homolog)
- HNRNPH2 (heterogeneous nuclear ribonucleoprotein H2)
- TAFAZZIN (tafazzin, phospholipid-lysophospholipid transacylase)
- HLTF (helicase like transcription factor)
- ASB9 (ankyrin repeat and SOCS box containing 9)
- RNF34 (ring finger protein 34)
- AKAP8L (A-kinase anchoring protein 8 like)
- PTMA (prothymosin alpha)
- HSPH1 (heat shock protein family H (Hsp110) member 1)
- ZNF586 (zinc finger protein 586)
- POLD4 (DNA polymerase delta 4, accessory subunit)

Down-regulated or lower (53):
H2BC8, SPAG7, HBB, CALHM2, RAP1GAP, GPR161, GPX1, NOP14-AS1, DCP1A, BHLHE40, ARHGAP33, FXYD6, ATN1, CLDN18, GAR1, CASP10, ACSF2, BAIAP3, CPA2, AMACR, CNTN2, OTUB1, HTR5A, DLEC1, ATF1,
TRAPPC6A, CCNC, ATP6V1F, ASMT, AURKA, UTP25, CD164, MS4A4A, CTTN, HNRNPH3, PPP2R5B, DNAH6, ADK, PARP2, MAPKAPK2, NOS3, CD209, KIAA0753, OR2B2, ZNF83, KCNK5, CDKN2D, C6orf120, CCDC33, BNIP3L,
CHML, ARHGAP35, CCDC40
